Organism: Mus musculus
Source: Enrichr library Microbe Perturbations from GEO
Set type: genes differentially expressed after infection
Resource: http://www.ncbi.nlm.nih.gov/geo/

Up-regulated or higher (209):
Tex9, Macroh2a1, Ndufa8, Anxa2, Phb2, Hnrnpa1, Zbtb10, Gm10644, Rel, Ubb-ps, Dtd1, Rn7sk, Gramd2b, Srp54c, Gm10481, BC031181, Laptm4a, Ear1, Dntt, Cyb5d1, Cd28, S100a4, Commd6, Ap2s1, Orm2,
Rag1, Akr1a1, Hmgb2, Ppa1, HIST1H2AP, H2ac19, Stx4a, Bet1l, Ahsp, Yeats4, Smarce1, Tgif1, Smad4, Aftph, Rps6kb2, Zfp809, Fosb, Sar1a, Gpr171, Ifngr1, Zfp622, Cd8a, Vps37b, S100a8, Chsy1,
Ranbp9, H2-Aa, Abi1, Serinc1, Ctla4, Fbl, Pfdn6, Prg2, Txn1, S100a11, Anapc13, Slc3a2, Tmem50a, Plp2, Ccr7, Ndufb7, Hnrnpdl, Vps25, Banf1, H2ac25, Os9, Pcbp2, BC005561, Zbed3, Trps1,
Slc25a3, Malat1, Fos, Ifi30, Btg1, Tra2b, Cbx7, Hsbp1, Itpr1, Rgs2, Mns1, Hbb-b1, Ube2j1, Rela, Cdc26, Cd69, Tob1, Tnfaip3, Hipk1, Gm5643, S100a9, Sars1, AI837181, Lncpint, Uvrag,
Cxcr4, Dusp1, Ndufs4, Cd53, Sla, Xlr, Cdk8, Stk10, Nfatc3, Rnf38, Pitpnb, Zfp36l2, Luc7l2, Dynlt1a, Rps13, Cox17, Mir340, Phpt1, Ikzf3, H2ac7, H2ac10, Cd24a, A630001G21Rik, Snord57, Igkv6-23,
Fam177a, Scgb1a1, Rhoh, Myb, Gna13, Zfp36l1, Ptpn22, Tsc22d3, Lrrc59, Prdx3, Ptbp2, Rnf167, Gm568, Rab5a, Cbl, Ccdc174, Rps19-ps3, Serinc3, Gm614, B230307C23Rik, Ube2s, Sfxn1, Sgo2a, Zdhhc18, Tagap1,
Timm23, Pnisr, Fcf1, Snhg5, Tbrg3, Frat2, H2ac21, Atp5mc3, Fam107b, Stk17b, Tubb2a, Sesn1, Smdt1, Ndufs5, Glycam1, Cytip, Zfp511, Rpl4, Lclat1, Tyrobp, Psmc3, Odc1, Ubc, Nfil3, Eif3f,
Jun, Smim15, Tax1bp1, Ccdc6, H3f3b, Snora5c, Stmn1, H2ac23, Fem1c, Gnai2, H2-Eb1, Oser1, Hbb-bt, Eif3k, Trav7-4, Tiprl, Zfp281, Dusp10, Rnf139, Slc38a2, H1f2, Bank1, Pnet-ps, Mir680-3, Snora44,
Samhd1, Rnu12, Mindy3, Srsf3, Sik1, Dazap2, Satb1, Arhgap25, Tspan2

Down-regulated or lower (391):
Npm1, Kmt2a, Rpl29, Fam111a, Ccar1, Polr2l, Leprotl1, Snap23, Med10, Dctn5, Itm2b, Srpk1, Rbm5, Ppic, Rock1, Hypk, Tlr1, Atic, Polr3k, Rpl30, Celf1, Sptbn1, Rsu1, Hmgn5, Ptges3,
Nucks1, Cox6b1, Rnps1, Rpl32l, Bcl2a1d, Uchl3, Rexo2, Srp72, Srsf10, Xcl1, Plrg1, Lcp1, Mrpl42, Supt20, Ctsw, Arid1a, Nacc1, Stip1, Txndc17, Gm6195, Rsrc2, Ndufs6, Acadm, Hax1, Psma4,
Eif3j2, Hsp90ab1, Eef1e1, AY036118, Rn18s, Ssu72, Rpl14, Map3k1, Dmtf1, Gm5148, Rars1, Trp53inp1, Ccdc50, Luc7l3, Vpreb1a, Rbm38, Zcchc7, Mtdh, Arrb2, Set, Cd48, Psmb9, Epsti1, Cd52, Chmp2a,
Arf3, Septin6, Fxyd5, Cd5, AU019823, Art2b, Tmod3, Sumo1, Ik, Cox6c, Rps15, Sec61a1, Ftl1, Ywhab, Thumpd3, Gfer, Snord104, Tuba1a, Gabarap, Sptlc2, Stk38, Ms4a6b, Gm6682, Syncrip, Zfp52,
Clec2d, Zmat2, Gm5174, Cd82, Rn28s1, Klf7, Cd2ap, Dnajb1, Zfp950, Znhit6, Nsmce2, Eif3i, AW112010, Fem1a, Nedd9, Prps1, Arhgap4, Ost4, Rc3h1, Tmsb10, Taf15, mt-Co2, Ppil4, Eif3e, Mir684-1,
Uba52, Erg28, Rasgrp2, Cd96, Vma22, H2-Q7, Tesk1, Pin4, Ube2v1, Ly6c1, AB124611, Zdhhc5, Ncbp3, Gvin4, Shisa5, Smu1, Capzb, Actg1, Pnn, Dynll1, Lbh, Tuba4a, Pqbp1, Csprs, Ift20,
Ndufa2, Lamtor3, Capza1, Ppat, Tlk2, Surf4, Spn, Arhgef1, Lsm7, Psma2, Chic2, Snapc5, Phf3, Tma7, Calm1, Pdcl3, Trim25, Eef1b2, Vps26b, Irgm2, Tcea1, Elavl1, Scnm1, Gimap3, Adam17,
Clk2, Nxf1, Trim34a, Higd2a, Med11, Vdac3, Stxbp3-ps, Ssb, Snrnp70, Vcf1, Gtf2i, Bzw1, Naca, Rap1a, Ss18, Znhit1, Cst3, Gpatch11, Sting1, Egr2, Ndfip1, Adnp, Hspa8, Bod1l, Dctn6,
Mir703, Ppp1r12a, Cct6a, Micos10, Creb1, Actb, Coxfa4, Slc7a6os, Tmem11, Hsp90aa1, Hsd11b1, Hspd1, Casp8, Mat2a, Pa2g4, BC005624, Qtrt1, U2af2, Fam3c, Ppp2r5a, B2m, Ube2k, Gtf3c6, Cox6a1, Timm8a1,
Pitpna, Sumo2, Fam204a, Agfg1, Chd4, Snord55, Rpl39, Stat1, Ociad1, Rpl34, Gm8580, Ppp3r1, Far1, Evl, Gnai3, Prps2, Paip2b, Samd9l, Ggct, Psma6, Tpm4, Cyba, Ube2r2, Mfap1b, Vamp4,
Dpm1, Fyn, Mdh2, Ostc, Cwf19l2, BC005537, Ilrun, Rs5-8s1, Bcl2a1a, Dapl1, Psmb8, Tgtp1, Pfdn2, Cnot3, Ly6e, Fubp1, Myl6, Rn4.5s, Pfn1, Syf2, Gimap4, Stfa3, Sarnp, Cldn25, Ccnd2,
Atp6v0c, Dynlrb1, 5730408K05Rik, Rbx1, Baz1b, Eif4a1, Rpl24, Dnajc9, Was, Tceal9, Sdhc, Spcs1, Dkc1, Hnrnph1, Atf7ip, Ndufa5, Cd27, Uchl5, Pak2, Rpl18, Tcerg1, Chtf8, Hapstr1, Gbp11, Hsph1,
Dnaja1, Anapc11, Tuba1c, Cox5b, Golt1b, Lcp2, Snrpd3, Srsf7, Cox4i1, Prdx2, Cflar, Dnajc3, Nktr, Lamtor5, Pafah1b2, Top1, Rrs1, Erh, Hspe1, Trim59, Rab14, Cotl1, Arln, Dhx15, Pdia3,
S100a10, Lgals1, Uimc1, Hint1, Eloc, Prkcd, Sp100, Ttc1, Ifi209, Pold3, Nmt2, Dnajc8, Scarna17, Kbtbd11, Arglu1, Chtop, Nabp1, Trp53, Ahcyl2, Krcc1, Selenot, Parp2, Rps28, Gm15455, Szrd1,
Rpl7, Tox, Sptssa, Cers2, Rnaseh2c, Cbfb, Krtcap2, Pdcd10, Ywhah, Ndufc2, Aim2, Dpy30, Chordc1, Pttg1, Cd2, Lasp1, Rab8b, Snord49b, Cdc123, Ndufaf2, Snord82, Rhog, Zfp81, Itch, HPVC-PS,
Dgka, Psme2, Dusp22, Hsp90b1, Fkbp1a, Nsrp1, Fam50a, Rpl35, Rbm25, Rbm45, Vasp, Dync1i2, Usp25, Pomp, Ccdc25, Atp6-ps

Gene list: influenza A_mouse_lymph node, 0 days post-infection_GSE57453_microbe:328
Study: GSE57453
